CPC006 COV644 6H-qs 11-10.0
Homo sapiens, Enrichr library LINCS L1000 Chem Pert

Set type: genes differentially expressed after treatment with a drug or compound
Resource: https://clue.io/

Up-regulated or higher (101):
ACSF2, AKR1B1, AKR1C3, ALDH3A2, AMACR, AP1M2, APOE, ARG2, ARHGAP33, ARHGAP35, ARL4A, ASAP2, ATG9A, ATP11A, ATP1A1, ATP2C1, ATP5F1D, AURKA, B9D2, BCL2, BHLHE40, BICD2, BIRC2, BRS3, C11orf71,
CAPG, CAPN10, CARMIL1, CASP1, CCHCR1, CCND1, CCR9, CENPS, CEP72, CEP83, CEP85, CHMP1B, CNPY2, CPN2, CPOX, CPSF7, CREB3L1, CXCL9, CYP51A1, DLEC1, DNAI2, DPM2, EN1, EPOR, ERG,
EZH1, F11R, FAM149B1, FAM153A, FRMPD4, FTSJ1, GINS3, GINS4, HEMK1, HNRNPA3, HNRNPAB, HOXB8, IFI44L, IL18RAP, IL22RA1, INSL3, IPO9, ITGB3BP, ITPK1, ITSN1, KIR3DL1, LRRC14, MCM3, MFNG, MLX,
NABP1, NALF1, NOS3, NPAS2, NRP1, NUP62, OAZ2, OR2B2, PDE4DIP, PNMA2, PRCP, PRKAG2, PTGES, PTPA, RAD51C, RGS9, SH3BP5, SLC14A2, SMYD3, SPAG4, SSBP2, STXBP1, TBC1D9, TBXA2R, TM2D3,
URI1

Down-regulated or lower (66):
ATN1 CD81 CD68 KARS1 DHRS2 CDK2AP1 AICDA CDK10 ADAP1 CLN3 AGRN CASKIN2 ZNF862 PLA2G2E CDKN2A ANKRD12 DENR FOXJ3 FST CAMK2B TWF2 AHCYL2 KLHL27 HUS1 ATG12
ASCL1 CLU DKFZP434A062 BNC2 ALG6 CASQ2 GNG5 DOCK6 ARMH3 ATXN7L1 DAXX ELL CNOT7 CFAP68 RNPS1 CXCR1 ATP2A3 ENSA GRWD1 HOXD3 ALPG NR1H2 BABAM2 DNAJB5 IGHM
ECEL1 EP300 B3GALT1 EPM2A CACNA1D MIA2 CAPRIN1 AMZ2 B4GALT3 ABCC6 PWP1 CEP68 CRB1 GTF2E2 CAPNS1 CA5BP1
